Organism: Homo sapiens
Source: Enrichr library LINCS L1000 Chem Pert
Set type: genes differentially expressed after treatment with a drug or compound
Resource: https://clue.io/

Up-regulated or higher (10):
- FMO2 (flavin containing dimethylaniline monoxygenase 2)
- METTL4 (methyltransferase 4, N6-adenosine)
- POP4 (POP4 ribonuclease P/MRP subunit)
- FZD9 (frizzled class receptor 9)
- C6orf62 (chromosome 6 open reading frame 62)
- GJB5 (gap junction protein beta 5)
- ITPR2 (inositol 1,4,5-trisphosphate receptor type 2)
- RFC2 (replication factor C subunit 2)
- EXO5 (exonuclease 5)
- UTP25 (UTP25 small subunit processome component)

Down-regulated or lower (9):
ANXA11, CCND2, CLEC7A, DRAM1, EIF5A, GPRASP3, LSM14A, MAN2B1, TPI1

Set: CPC010 VCAP 24H-BRD-K64835161-10.0
